cefadroxil-1323
Homo sapiens, Harmonizome dataset CMAP Signatures of Differentially Expressed Genes for Small Molecules

Set type: small molecule perturbation
Association: gene-small molecule associations by differential expression of gene following small molecule perturbation
Measurement: gene expression by microarray

Increased expression (99):
- ZMYND8 (zinc finger MYND-type containing 8)
- PRKACA (protein kinase cAMP-activated catalytic subunit alpha)
- ORAI2 (ORAI calcium release-activated calcium modulator 2)
- SUGP2 (SURP and G-patch domain containing 2)
- ZER1 (zyg-11 related cell cycle regulator)
- ZNF787 (zinc finger protein 787)
- SPN (sialophorin)
- STK11 (serine/threonine kinase 11)
- XPNPEP3 (X-prolyl aminopeptidase 3)
- SMARCA4 (SWI/SNF related BAF chromatin remodeling complex subunit ATPase 4)
- PLPPR3 (phospholipid phosphatase related 3)
- MAP4K2 (mitogen-activated protein kinase kinase kinase kinase 2)
- MAPK7 (mitogen-activated protein kinase 7)
- PRKCSH (PRKCSH beta subunit of glucosidase II)
- NLRP1 (NLR family pyrin domain containing 1)
- PAK4 (p21 (RAC1) activated kinase 4)
- DCTN1 (dynactin subunit 1)
- MYT1 (myelin transcription factor 1)
- RBFOX1 (RNA binding fox-1 homolog 1)
- DDX6 (DEAD-box helicase 6)
- MUL1 (mitochondrial E3 ubiquitin protein ligase 1)
- CRY2 (cryptochrome circadian regulator 2)
- AKAP13 (A-kinase anchoring protein 13)
- USF2 (upstream transcription factor 2, c-fos interacting)
- RBM42 (RNA binding motif protein 42)
- SUPT6H (SPT6 homolog, histone chaperone and transcription elongation factor)
- LDB1 (LIM domain binding 1)
- ATXN2L (ataxin 2 like)
- SEC23IP (SEC23 interacting protein)
- NUCB1 (nucleobindin 1)
- ATG9A (autophagy related 9A)
- TFEB (transcription factor EB)
- ZNF609 (zinc finger protein 609)
- DPEP2 (dipeptidase 2)
- FBXL18 (F-box and leucine rich repeat protein 18)
- GRB10 (growth factor receptor bound protein 10)
- SURF1 (SURF1 cytochrome c oxidase assembly factor)
- OGFR (opioid growth factor receptor)
- SCAMP4 (secretory carrier membrane protein 4)
- ASGR2 (asialoglycoprotein receptor 2)
- TRIM14 (tripartite motif containing 14)
- RAB5C (RAB5C, member RAS oncogene family)
- SPATA2L (spermatogenesis associated 2 like)
- TAF15 (TATA-box binding protein associated factor 15)
- KHSRP (KH-type splicing regulatory protein)
- CAPN15 (calpain 15)
- TCOF1 (treacle ribosome biogenesis factor 1)
- PELP1 (proline, glutamate and leucine rich protein 1)
- ITGB5 (integrin subunit beta 5)
- EXT1 (exostosin glycosyltransferase 1)
- BAK1 (BCL2 antagonist/killer 1)
- LOC100272216
- PBX2 (PBX homeobox 2)
- SLC27A5 (solute carrier family 27 member 5)
- PAPOLG (poly(A) polymerase gamma)
- TOB2 (transducer of ERBB2, 2)
- BAHCC1 (BAH domain and coiled-coil containing 1)
- FAM3A (FAM3 metabolism regulating signaling molecule A)
- PSMB1 (proteasome 20S subunit beta 1)
- SFXN3 (sideroflexin 3)
- H1-6 (H1.6 linker histone, cluster member)
- ATF5 (activating transcription factor 5)
- CNPPD1 (cyclin Pas1/PHO80 domain containing 1)
- WIZ (WIZ zinc finger)
- GOLIM4 (golgi integral membrane protein 4)
- DDR1-DT (DDR1 divergent transcript)
- CENPT (centromere protein T)
- EVA1B (eva-1 homolog B)
- SMARCD1 (SWI/SNF related BAF chromatin remodeling complex subunit D1)
- ST3GAL2 (ST3 beta-galactoside alpha-2,3-sialyltransferase 2)
- ELOVL5 (ELOVL fatty acid elongase 5)
- PPFIBP2 (PPFIB scaffold protein 2)
- DLG4 (discs large MAGUK scaffold protein 4)
- PEX6 (peroxisomal biogenesis factor 6)
- ATP8B1 (ATPase phospholipid transporting 8B1)
- JMJD4 (jumonji domain containing 4)
- TPCN1 (two pore segment channel 1)
- PCYT2 (phosphate cytidylyltransferase 2, ethanolamine)
- IFI16 (interferon gamma inducible protein 16)
- MARK2 (microtubule affinity regulating kinase 2)
- WNK1 (WNK lysine deficient protein kinase 1)
- ZNF667 (zinc finger protein 667)
- SIPA1 (signal-induced proliferation-associated 1)
- EXOSC2 (exosome component 2)
- ASB8 (ankyrin repeat and SOCS box containing 8)
- CLN8 (CLN8 transmembrane ER and ERGIC protein)
- TUBB3 (tubulin beta 3 class III)
- WDR62 (WD repeat domain 62)
- H2AC14 (H2A clustered histone 14)
- ZNF580 (zinc finger protein 580)
- MAP2K5 (mitogen-activated protein kinase kinase 5)
- IL1R2 (interleukin 1 receptor type 2)
- CA1 (carbonic anhydrase 1)
- TNFAIP2 (TNF alpha induced protein 2)
- ZNF324 (zinc finger protein 324)
- RUNX3 (RUNX family transcription factor 3)
- NTSR1 (neurotensin receptor 1)
- RAD54L2 (RAD54 like 2)
- ASPSCR1 (ASPSCR1 tether for SLC2A4, UBX domain containing)

Decreased expression (99):
ABHD17B, ABHD3, ACP3, ADAM10, ADPRM, AGPS, AIDA, AIRIM, ANKFY1, ANKRA2, AP4M1, APPL2, ARMC6, ATAD2, ATP8B4, B3GNT2, BAX, BPNT2, BRIP1, C6orf47, C9orf40, CA2, CAPRIN1, CCT6B, CDK2AP2,
CIAO3, CWF19L1, DDA1, DDX43, DHRS7B, EIF2S3, EML4, EMSY, EXOC5, GABPA, GCH1, GNA13, GOLGA8B, GSR, GTF2I, GUF1, H2BC12L, HACD3, HMGB3P1, HP1BP3, ITGA2, KDM7A, KLHL12, KMT5A, LAMP5,
LIG4, LMAN1, LMNB1, LPAR6, MAP3K2, MRPL42, MTMR11, N4BP2L2-IT2, NEAT1, NMD3, NNT, NPFFR1, NPIPB3, NUDT21, OLR1, OSGEPL1, PGM3, PIM1, PPP3R1, PSAT1, RABEP1, RFX7, RGS13, RHBDF2, RNF141,
RNF146, SAMD9, SELENOT, SERPINB10, SKA1, SLC25A40, SRD5A3, TAF4B, TBL1XR1, TLR4, TM7SF2, TMEM14A, TMEM230, TRAPPC14, TRIM25, TSPOAP1, YAF2, YIPF5, ZBTB6, ZNF227, ZNF350, ZNF510, ZNF665, ZW10
